Organism: Mus musculus
Source: Enrichr library RNAseq Automatic GEO Signatures Mouse
Set type: genes differentially expressed between conditions of a GEO RNA-seq study

Up-regulated or higher (250):
2610318N02Rik, 6430548M08Rik, A430033K04Rik, Abcc10, AC149090.1, Acap3, Acat1, Acox1, Acsl5, Acss2, Adam9, Adamts3, Agl, AK157302, Ankrd13a, Ankrd46, Ano10, Ap2m1, Ap4b1, Apbb1, Aph1b, Aplp1, Apmap, Araf, Arhgap1,
Arhgap33, Arhgap8, Arhgef1, Arhgef19, Arl6ip5, Armc6, Arpc1a, Arrdc3, Asb8, Atg4a, Atg9a, Atosa, Atp6v0c-ps2, Atp6v0d1, Atp6v0e, Atraid, Bace1, Basp1, Bcl2l12, Borcs5, C2cd5, Capza1, Ccnd3, Ccsap, Cd47,
Cdkn2d, Cish, Ckap2l, Clec16a, Cltb, Cmc2, Cnn2, Col5a1, Commd9, Copz2, Coq9, Coro1a, Cox19, Cox6a1, Creb3, Dact3, Dbnl, Dctn1, Dffa, Dlgap1, Dlk1, Dolpp1, Dop1a, Dync1li1, Ech1,
Eea1, Eef2k, Eif2b1, Emilin1, Ermard, Etfb, Evi5l, Evl, Faap100, Fam219a, Fbn1, Fbxo8, Fem1a, Ferry3, Fkbp15, Frmd4b, Gaa, Gabarap, Gbf1, Gdap2, Gdpd5, Ghr, Gltp, Gm13534, Gm14094,
Gm20482, Gm4735, Gm5292, Gm6047, Gm6969, Gm8420, Gm8885, Gmds, Gnao1, Golga2, Gpatch1, Grina, Gripap1, Gyg1, Haus5, Hcfc2, Hdac5, Hectd3, Herpud1, Hmgn5, Dap, Insr, Itpkb, Keap1, Kidins220,
Kmt5c, Lamtor3, Limk2, Lonp2, Loxl3, Maco1, Magee1, Mapre2, Mapre3, Med27, Meis3, Mfge8, Mfn1, Micos10, Mindy1, Mlycd, Mpc2, Mrpl9, Mtmr1, Mxd1, Mxd4, Nab1, Narf, Ncoa1, Ndrg3,
Ndufb10, Ndufb11, Ndufb6, Ngly1, Npc2, Obsl1, Pcsk7, Pcx, Pcyt1a, Pgrmc1, Pi4ka, Pigyl, Plcl1, Plgrkt, Pmvk, Poc5, Polr3gl, Pop5, Ppp2r5b, Ppt2, Pradc1, Prkd2, Ptpn1, Pxk, Pxmp4,
Rab3d, Rab3gap2, Rbp1, Reck, Rem2, Rmdn3, Rnps1-ps, RP24-77E13.4, Rpl15-ps2, Rpl15-ps6, Rpl3-ps1, Rps2-ps10, Rps2-ps6, Rps6kb2, Rragc, Rtl8a, Rundc3b, Rusc2, S100a13, Samd14, Saraf, Scfd2, Scrn1, Sdhc, Sdr42e1,
Sec11c, Sec24d, Septin5, Sesn1, Shisa7, Sirt2, Slc22a15, Slc25a12, Slc38a10, Smdt1, Smpd1, Snapc2, Snx25, Stard7, Stk39, Strip1, Sun2, Synrg, Tcf19, Tcta, Tgfb1i1, Tm2d2, Tmco1, Tmem167b, Tmem9b,
Tom1, Tom1l2, Tpm4, Trafd1, Trappc5, Trp53inp2, Tsnax, Tspyl4, Tubb2a, Tubb6, Txndc16, Ube2e2, Uqcc5, Uvrag, Vdr, Vma22, Vps53, Wsb2, Zc3h7a, Zdhhc14, Zfp512b, Zfp948, Zhx1, Zhx3, Zzef1

Down-regulated or lower (250):
Fastkd5, Bckdhb, Kctd5, Mib1, Nlgn3, Tnfrsf21, Chga, Rrs1, Immt, Pcca, Hspbap1, Usp6nl, Dcaf1, Aif1l, Bcas1, Gm15772, Rpl3, Fbxl14, Ift74, Cadps, Nae1, Gm18551, Sgpl1, Cstf2, Mdn1,
Ugcg, Epdr1, Cbs, Trim44, Rmnd5a, Ybx2, Flvcr1, Wtap, Dars2, Xpo5, Zfp280c, Pole2, Rab23, Ina, Six4, Nt5c2, Nup54, Sumf2, Afg2a, RP23-74O12.6, Zfp943, Ift81, Gm11942, Bag4, Gnl2,
Acp6, Gm15459, Gm6733, Fancc, Gm29718, Akt2-ps, Smyd5, Pank2, Nup37, Twsg1, Gm5874, Tnk2, Dhx40, Setx, Gm4587, Ankrd26, Dhdh, Shc2, AU019823, Tgif1, Rps26-ps1, Qtrt2, Acad10, Simc1, Aagab,
Nup133, Zfp992, Exo1, Hells, Gm11645, Pgbd5, Xrcc5, Msh6, Gm5575, Celsr3, Ermp1, Prps2, Gm6368, Gm7452, Actl6a, Zfp213, Heatr1, Cacna1a, Jpt2, Zfp239, Grsf1, Wdr77, Sema4d, Rpl15-ps3, Dcp1a,
Fndc10l, Tulp3, Rnps1, Gm5510, Pigf, Spg11, Hlcs, Dock5, Pde5a, Bccip, Gm8146, Ints3, Dctd, Gm12345, Zfp264, Cyfip1, Pwp2, Msh3, Nol8, Fancl, Dmc1, Utp15, Sirpa, B3galnt2, Sclt1,
Zmynd19, Gm7809, Slc25a33, Mmachc, Zfp850, Gm8918, Msh2, Nap1l1, Slc7a6, Slc25a48, Hspa4, RP24-229E19.1, Dnaaf5, Psip1, Gsr, Osbpl1a, Mcat, Ppp1r26, Cdca7, Rbm44, Ca12, Gm13077, Pcgf6, Pold3, Tmem254,
Paip2b, Fanca, Pnpt1, Mcm4, Eml1, Gpi-ps, Dync2i1, Rnf26rt, Rpl34-ps1, Gtf2h3, 1700048O20Rik, Rps2, Uhrf1, Cbx2, Spopl, Armc9, Zfp275, Brca1, Ddx18, Twnk, Stk24, Pop1, Dna2, Ing5, Nr1d2,
Larp7-ps, Tmem59l, Naf1, Adat1, Ppat, Rmp64, Taf4b, Nol10, Kif23, Ddx10, Cd276, Gm13410, Cecr2, Septin6, Capza1-ps1, Rrp1b, Fkbp4, Senp2, Gm21596, Fads6, Homez, Dennd11, Slc25a26, Cse1l, Nup155,
Slc2a5, Dnajc10, L2hgdh, Ift56, Trim37, Wars2, Cul1, Cdca7l, Heph, Sall2, Utp20, Utp14b, Ddx51, Arc, Prkdc, Ide, Khsrp, RP23-74O12.8, Gm2427, Icmt, Aldh2, Gm5900, Ppid, St8sia3, Pnpla6,
Ccp110, Crlf3, Prodh, Cdc6, Ttc27, Rangrf, 2610021A01Rik, Tex10, Nphp1, Bub1, Bard1, Bid, Pmaip1, Yars2, Rad50, Bcorl1, Trub2, Nme7, Dyrk3, Ankrd45, Parg, Uri1, Cth, Tma16, Mlst8

Gene set: Embryos Lacking Tgif1 Tgif2 GSE78728 1
Study: GSE78728
